Organism: Homo sapiens
Source: Harmonizome dataset Tahoe Therapeutics Tahoe 100M Perturbation Atlas
Set type: drug perturbation
Association: gene-drug perturbation associations by differential expression of gene following drug perturbation
Measurement: gene expression by RNA-seq

Increased expression (100):
TXNRD1, ERRFI1, GPRC5A, NPM1, HSPA5, EZR, CENPF, RAI1, RTN4, TMEM41B, GARS1, ITGB1, HSP90B1, SPAG9, JMJD1C, NUP58, PPIA, NAMPT, KMT2E, SLC4A7, ERO1A, TM4SF1, IGF2BP3, UAP1, ANXA1,
ZNF292, HSPA9, RBM39, MKI67, CAPRIN2, YBX3, XPO1, PUM2, CSNK1A1, TRIP12, TOP2A, CALM2, PPP2R2A, SYNCRIP, EREG, KPNA4, CKAP5, EIF3A, POM121, ADAM17, EIF4H, FMNL2, CEP170, SMC4, ZEB1,
MATR3, PRRC2C, TNFRSF10D, TPX2, WDR43, KDM3A, MIS18BP1, RSRC2, RBM25, FXR1, OGA, ATP13A3, TPM3, SEC24A, TRA2A, EEF1A1, PRKRIP1, RLF, WDR26, MLLT10, BCLAF1, RBM27, DNAJC5, ZFAND3, KMT2C,
HIF1A, SLC38A2, FAM13B, DENND5A, USP34, SON, RABGEF1, MTF2, BTAF1, RPS2, FNIP1, YWHAQ, ARHGAP29, PUM1, CSDE1, CCNL1, TNFRSF10B, ZFR, FTH1, NCKAP1, EGLN1, NOP58, KIF5B, RRM2, ARL6IP1

Decreased expression (100):
- GAPDH (glyceraldehyde-3-phosphate dehydrogenase)
- TMSB10 (thymosin beta 10)
- HLA-B (major histocompatibility complex, class I, B)
- VIM (vimentin)
- TP63 (tumor protein p63)
- PTMA (prothymosin alpha)
- FTL (ferritin light chain)
- CD44 (CD44 molecule (IN blood group))
- RPL35A (ribosomal protein L35a)
- SEMA3A (semaphorin 3A)
- RPL31 (ribosomal protein L31)
- MT2A (metallothionein 2A)
- PSD3 (pleckstrin and Sec7 domain containing 3)
- RPL37A (ribosomal protein L37a)
- CADM2 (cell adhesion molecule 2)
- ENO2 (enolase 2)
- NFAT5 (nuclear factor of activated T cells 5)
- RPS6 (ribosomal protein S6)
- ZDHHC14 (zDHHC palmitoyltransferase 14)
- IMMP2L (inner mitochondrial membrane peptidase subunit 2)
- RPS8 (ribosomal protein S8)
- RPS19 (ribosomal protein S19)
- SERPINE1 (serpin family E member 1)
- RPL36 (ribosomal protein L36)
- RPLP2 (ribosomal protein lateral stalk subunit P2)
- RPLP1 (ribosomal protein lateral stalk subunit P1)
- RPS29 (ribosomal protein S29)
- RPS23 (ribosomal protein S23)
- IFITM1 (interferon induced transmembrane protein 1)
- HLA-A (major histocompatibility complex, class I, A)
- TNS3 (tensin 3)
- SERPINA3 (serpin family A member 3)
- IFI6 (interferon alpha inducible protein 6)
- RPS25 (ribosomal protein S25)
- HMGA1 (high mobility group AT-hook 1)
- LOC112694756 (uncharaterized LOC112694756)
- RPS13 (ribosomal protein S13)
- RPS24 (ribosomal protein S24)
- B2M (beta-2-microglobulin)
- SCD (stearoyl-CoA desaturase)
- RPL28 (ribosomal protein L28)
- ACTG1 (actin gamma 1)
- LDHA (lactate dehydrogenase A)
- RPL37 (ribosomal protein L37)
- RPL12 (ribosomal protein L12)
- SEMA3C (semaphorin 3C)
- DLG1 (discs large MAGUK scaffold protein 1)
- EIF2AK2 (eukaryotic translation initiation factor 2 alpha kinase 2)
- ENO1 (enolase 1)
- RPS10 (ribosomal protein S10)
- TPT1 (tumor protein, translationally-controlled 1)
- RPL26 (ribosomal protein L26)
- RPS12 (ribosomal protein S12)
- RASSF8 (Ras association domain family member 8)
- RPL36A (ribosomal protein L36a)
- RNF213 (ring finger protein 213)
- DPYD (dihydropyrimidine dehydrogenase)
- DST (dystonin)
- RPS27A (ribosomal protein S27a)
- RPS27 (ribosomal protein S27)
- EHBP1 (EH domain binding protein 1)
- RPL38 (ribosomal protein L38)
- POTEF (POTE ankyrin domain family member F)
- TIMP2 (TIMP metallopeptidase inhibitor 2)
- PARP14 (poly(ADP-ribose) polymerase family member 14)
- RPS17 (ribosomal protein S17)
- ISG15 (ISG15 ubiquitin like modifier)
- IFIT2 (interferon induced protein with tetratricopeptide repeats 2)
- RPL19 (ribosomal protein L19)
- IFIH1 (interferon induced with helicase C domain 1)
- SP100 (SP100 nuclear body protein)
- RPL7A (ribosomal protein L7a)
- EPHA4 (EPH receptor A4)
- STAT1 (signal transducer and activator of transcription 1)
- EGR1 (early growth response 1)
- PKM (pyruvate kinase M1/2)
- EFNA5 (ephrin A5)
- RIGI (RNA sensor RIG-I)
- RPL23 (ribosomal protein L23)
- ZC3HAV1 (zinc finger CCCH-type containing, antiviral 1)
- WARS1 (tryptophanyl-tRNA synthetase 1)
- EGFR (epidermal growth factor receptor)
- RPS5 (ribosomal protein S5)
- RPL27A (ribosomal protein L27a)
- TANC2 (tetratricopeptide repeat, ankyrin repeat and coiled-coil containing 2)
- CSMD3 (CUB and Sushi multiple domains 3)
- RACK1 (receptor for activated C kinase 1)
- RPS11 (ribosomal protein S11)
- HLA-E (major histocompatibility complex, class I, E)
- RPL9 (ribosomal protein L9)
- VDAC1 (voltage dependent anion channel 1)
- RPL27 (ribosomal protein L27)
- IFIT3 (interferon induced protein with tetratricopeptide repeats 3)
- ECE1 (endothelin converting enzyme 1)
- CMIP (c-Maf inducing protein)
- RPS15 (ribosomal protein S15)
- PODXL (podocalyxin like)
- CFAP299 (cilia and flagella associated protein 299)
- RPS14 (ribosomal protein S14)
- INTS6 (integrator complex subunit 6)

Gene list: Nimesulide_MIA PaCa-2
Nimesulide perturbation in MIA PaCa-2 cell line (Tahoe Therapeutics)
